Organism: Homo sapiens
Source: CM4AI KOLF21J CRISPRi Gene Perturbation Atlas, Harmonizome

Up-regulated genes (261):
PAQR9, GJD3, UBE2B, PADI6, KCNN3, IL5, OR10G4, CHRNA6, PCDHA4, NPFF, SAMD11, CD3D, UTS2B, CGB3, PLEKHM3, ANKFN1, CYTH2, SPDEF, FMO1, C19orf67, OLFM4, SYNGR4, SGPP2, ADGRL3, UQCRFS1,
ZNF524, FOXI2, SLC5A7, MGARP, DKKL1, LURAP1L, CMTM5, VSIG10L2, CEL, CREG2, POU2AF2, NDST4, CETN2, CYGB, H3C13, FOXD1, EFNA5, ZC3H11D, MPP4, TMEM88, ELFN2, CYP4F12, RETREG2, RPL3L, HRC,
FAM181B, SDS, CORT, TDRD10, ST6GALNAC1, CSF1R, SDR16C5, DHCR7, UCP3, CFAP52, GH2, CAPN14, C17orf107, ADAM18, RAG2, TMSB15C, CCDC17, FYB2, ADAM8, PPP4C, AKR1D1, NTRK1, OMP, ODF1, KLHL34,
HIPK4, OR52A5, TUBB8, ELOVL1, TRIM68, MRPS31, GOLGA6L4, PRTN3, GIPC3, TIGIT, SLC25A34, TMEM129, UPK3A, CSMD3, RGCC, LAMA5, CCNB1IP1, BAIAP2, CXCR4, NDUFS6, HIGD1C, PLEKHN1, ABCA10, CRYGA, HRH1,
CHRDL2, GOLGA6A, PILRA, GP1BB, TMEM200C, OC90, IL40, PCDHB13, ANKS4B, GDF6, PLA2G5, NFILZ, EPX, SPP2, ERAS, KCNN4, SPRED3, CDCP2, GALR3, TGM3, ZNF467, C2CD4B, KCNJ1, NAPSA, DENND2B,
CD52, DEFB131B, SF3A2, AKR1B15, BBLN, ATOH8, BCO1, FREM3, CFAP206, HS3ST6, CYP3A4, MBD3L3, RIMBP2, DNAAF1, HPD, U2SURP, ZBED8L, C10orf67, PECAM1, IL11RA, GMNC, KCNB1, EYA4, ACP4, CAPZA3,
SLC22A7, NIPAL4, DNAH8, TREH, PRADC1, DYRK1B, SLC25A48, SMIM45, ACSM4, JOSD2, NDUFA5, KCTD19, FAM163A, LTF, OR6F1, TOMM20, STKLD1, FAM20C, GJD2, FAM3D, FUT7, HDAC1, ALG10B, SF3B6, CSRNP1,
LOC730098, WASHC1, UBE2H, ANGPTL8, TRIM16, RPS14, MUSTN1, TYW1B, TNNT1, IL11, SERPINA5, NDUFB5, TEX29, PKP1, SLC4A4, PON1, KLK13, KCNIP2, BTN3A2, EID2, TRIM60, LMOD3, PCDHGA2, EIF3CL, TATDN3,
TEX53, MEIG1, DRC3, MAG, CSDC2, CD163L1, NPIPA7, PTGES3, LDHC, ZNF804B, LMX1B, RPL7A, DYNLL1, ATP5MC3, HSD17B2, WFDC13, P2RY11, MYT1L, BOK, RPL38, ARSF, DDX43, COX7C, C8G, GH1,
OR2V2, WWC2, POLR2I, NOX3, MAP3K3, ANKRD26, SEMA4F, TSLP, SLC17A7, DYNC1LI1, NHLH1, TLR4, TAF9B, CLEC4A, KDM5C, DNAH10, MSLN, ADM, STAC3, CCR3, DDIAS, SNAI2, SPINT4, ZNF831, ASAP3,
DOK7, GJA4, SLC22A5, CISH, SYNPO2L, GPR142, CD79B, ILDR1, FAM240A, MMP10, CARD18

Silenced gene: CLCN4
